Glycans Dissected Cas9-Engineered Organotypic GSE148284 4
Homo sapiens, Enrichr library RNAseq Automatic GEO Signatures Human

Study: GSE148284
Set type: genes differentially expressed between conditions of a GEO RNA-seq study

Up-regulated or higher (250):
AADAT, AC011330.5, ACO1, ADA, ADAM23, ADISSP, AKR1C2, ALAD, ALDH2, ALDH4A1, ALDH7A1, ANO9, ANPEP, ANXA6, APBB1, APBB3, AQP3, ARHGEF19, ARL6IP5, ASIC1, ATP1A1, BDKRB1, BIN1, BNIP3, C5orf15,
CA12, CA9, CAPRIN2, CBR1, CCDC88B, CCND3, CD109, CDC25B, CDHR1, CEL, CFH, CKAP2, CMBL, CNTNAP2, COL17A1, COL4A6, COL7A1, CPNE1, CPS1, CROCC, CSPG4P10, CTC-360G5.8, CTSC, CXCL14, DPYSL2,
DUSP13B, DYNC2H1, EEF2K, EFEMP1, ELOVL5, EMP3, EPHB2, EPHX1, EPHX2, ERGIC3, EVL, FAM156A, FAM171A1, FAT2, FBN2, FGFR3, FKBP5, FLI1, FSCN1, GBP1, GBP2, GBP6, GGT7, GJA3, GJB2,
GLIPR1, GLMP, GNG11, GOLGA8A, GPC4, GPR75-ASB3, GPX2, GSR, GSTA4, GYS1, HACD4, HCLS1, HLTF, HMGB1P3, HMGN3, HMGN5, HOXB5, IGFBP6, IL31RA, IMPDH1, INSYN2B, IRS1, ITGA4, ITGB6, KCNJ12,
KCNJ15, KCNMA1, KCTD14, KDELR3, KIAA1217, KLHL4, KRT15, KRT8, LCP1, LDHB, LGALS1, LIX1L, LMF2, LOXL2, LPAR1, LPCAT3, LPIN3, LRIT2, LSS, LTB4R, LTB4R2, MAN1A1, MAP2K6, MFGE8, MOXD1,
MRNIP, MSI2, MSLN, MSX1, MT1X, MTSS1, MYH10, NAV1, NDRG1, NDRG3, NNMT, NRCAM, NREP, NRP1, NSUN5P2, OLFML2A, P4HA1, P4HA2, PAK6, PAPSS2, PBX1, PCDH7, PCDHA11, PCDHAC1, PCDHB16,
PCDHGB5, PCSK9, PCYOX1, PDE4DIP, PDIA3, PDIA4, PDIA5, PDIA6, PDK1, PDPR, PFKM, PGAP1, PGM1, PIANP, PIK3R1, PIK3R2, PLA2R1, PLAGL1, PLOD2, PNPO, POFUT1, PRKCSH, PROCR, PRRT1, PTPRZ1,
PXMP4, RAB40B, RAB7B, RHOBTB3, RIN1, RNASET2, ROBO1, RP11-152F13.13, RP11-162P23.2, RPN2, RRAGD, S100A2, S1PR3, SCARB1, SDC3, SEMA4B, SERPINE1, SEZ6L2, SFXN5, SH3BGRL, SIAE, SIX1, SLC1A1, SLC26A2, SLC2A1,
SLC2A4RG, SLC33A2, SLC52A3, SLC6A11, SLC6A8, SLC9A3, SMIM11, SMYD3, SNPH, SOBP, SPARC, ST3GAL2, STAT4, SULF1, SULF2, SULT1A1, SYNPO, SYT8, TCAF2, TCEAL4, TENM4, TGFBI, THBD, TIMP1, TKFC,
TM9SF4, TMEM131L, TMEM91, TMEM94, TMOD2, TMSB4Y, TMT1A, TNFRSF21, TNIK, TNNI2, TPM2, TSHZ2, TSPAN5, TSPAN7, TUB, UQCC1, VIM, VSNL1, WDR91, XYLT2, ZHX3, ZMYND8, ZNF395, ZNF436, ZNF512B

Down-regulated or lower (250):
AARS1, ABCA12, ABCG1, ABL2, AC025335.1, ACP7, ADAMTS1, ADAMTSL4, ADM2, ALDH1L2, AMOTL2, AMPD3, ANXA3, APCDD1, ARHGEF2, ARID5B, ASNS, ASPRV1, ASS1, ATF3, ATG9B, ATP12A, ATP13A4, ATP6V1C2, AVPI1,
AZGP1, AZGP1P1, B4GALNT3, BACH1, BLTP3A, BPGM, C6orf15, CALB2, CASZ1, CBS, CBX4, CCDC50, CDSN, CEACAM6, CGA, CHAC1, CITED2, CLDN1, CLDN4, CLIC3, CLIC5, CLIP1, CNFN, CNST, COXFA4L3,
CPEB2, CPEB4, CRCT1, CSGALNACT1, CSRNP1, CST6, CTH, CWH43, CXCL16, CYRIA, DAPP1, DCUN1D3, DDIT3, DEFB103A, DEFB103B, DHRS9, DUSP16, ECM1, EDN1, EGR3, EIF4EBP1, ELF3, ELMOD1, ELOVL4, EPS8,
EPS8L1, ERBB3, ESYT3, FCHSD1, FLG2, FOXC1, FUT3, GARS1, GCOM1, GLRX, GPAT3, GPRC5A, GPT2, GRAMD2B, GRB7, GSDMA, H1-0, HAL, HBEGF, HMOX1, HSPB8, IDS, IER2, IFRD1, IGFL1,
IGFL3, IL18, ITGB8, ITPRIP, ITSN2, IVL, JDP2, KCNG1, KCNK1, KDM7A, KLHL21, KLK14, KLK6, KRT13, KRT18, KRT23, KRT75, LCE1A, LCE1B, LCE1C, LCE1D, LCE1E, LCE1F, LCE2A, LCE2B,
LCE2C, LCE2D, LCE3C, LCE3D, LCE3E, LCE6A, LCN2, LIPH, LNX1, LORICRIN, LRAT, LRATD2, LRP11, LRRFIP2, LURAP1L, LYPD2, LYPD5, MACC1, MAL, MAP2, MAP3K9, MARCHF3, MARS1, METRNL, MGLL,
MPZL3, MTHFD2, MUCL1, MXD1, MYCT1, NCF2, NLRP10, NUPR1, OVOL1, PADI1, PCDH1, PCK2, PDZD2, PELI1, PFKFB2, PIM1, PLA2G4B, PLB1, PLBD1, PLCD1, PPIF, PPP1R15A, PPP1R15B, PRB2, PRDM1,
PRSS22, PRSS8, PSAPL1, PSG2, PSG7, PTPN5, PYDC1, RAB11FIP1, RAET1L, RASGEF1B, RASSF5, RGS2, RIPK2, RNASE7, RNF222, RNF223, RNF39, RP11-1223D19.6, RPTN, RTKN2, S100A7, S100P, SEPTIN3, SERPINA12, SERPINB2,
SERPINB7, SH3KBP1, SLC10A6, SLC15A1, SLC31A2, SLC5A1, SLC6A14, SLC6A9, SLC7A11, SLIT2, SMOC1, SMPD3, SOCS6, SOST, SPATA31G1, SPINK6, SPNS2, SPRR2D, SPRR2G, SPRR4, STC2, STEAP4, SYBU, SYTL2, TARS1,
TM4SF1, TMEM40, TMEM86A, TRIB1, TRIB3, TRIM16, TRPV3, TTC9, TUFT1, TXNRD1, UBL3, UGCG, ULBP1, UPP1, USP2, USP38, USP6NL, VSIG10, WARS1, WASL, WFDC12, YARS1, YOD1, ZBTB38, ZRANB1
